phenytoin 1775 rat GSE2880 sample 3033
Rattus norvegicus, Enrichr library Drug Perturbations from GEO

Study: GSE2880
Set type: genes differentially expressed after treatment with a drug or compound
Resource: http://www.ncbi.nlm.nih.gov/geo/

Up-regulated or higher (389):
Abi2, Abr, Acly, Aco2, Adam11, Adgrb2, Adgrg1, Adgrl1, Agap1, Aldoa, Aldoc, Amd1, Anp32a, Ap2b1, Ap3d1, Apbb1, Aplp1, Apod, Arhgdia, Arhgef4, Arhgef9, Arpp21, Astn1, Atp13a2, Atp1a2,
Atp1a3, Atp1b2, Atp2a2, Atp2b1, Atp5f1b, Atp5mk, Atp6v0a1, Atp9a, Atrnl1, Atxn7l3b, Bap1, Bcr, Bmpr2, Brsk1, Bsn, Cadps, Camk2a, Camk2g, Camkv, Camsap2, Camta2, Cbarp, Cbx6, Cct4, Cd164,
Cdh22, Celf5, Cend1, Chchd10, Chd3, Chgb, Chmp2a, Cic, Cipc, Ckap5, Ckb, Ckmt1, Clasp2, Clcn3, Clstn1, Cltc, Clu, Cnp, Copa, Coro1c, Cox7a2, Cox7c, Cpd, Cplx1, Cplx2,
Cpne7, Crim1, Crmp1, Crym, Csrp1, Ctnna1, Ctnnd2, Cx3cl1, Cyfip2, Dbn1, Dcaf7, Dctn1, Ddn, Ddx17, Ddx39b, Degs1, Dgkb, Dgkz, Disp2, Dkk3, Dlgap4, Dmtn, Dnm1, Dtx3, Dync1h1,
Dync1li2, Eef1a2, Eef1b2, Eef2, Egr1, Eno1, Eno2, Entrep3, Etnk1, Fam107a, Fam120a, Fbxo41, Fndc5, Foxj3, Gabarapl1, Gabra1, Gabrb1, Gabrg2, Gad1, Gars1, Gas7, Gda, Gdi1, Gpi, Gpr158,
Gprasp1, Gprasp2, Gprin1, Grina, Grm3, HBA1, Hdac11, Hectd4, Hivep2, Hmgn1, Hnrnpl, Hp1bp3, Hsp90ab1, Hsp90b1, Hspa12a, Hspd1, Icam5, Igfbp7, Ina, Inf2, Inpp4a, Ip6k1, Iqsec1, Iqsec3, Irgq,
Iscu, Itfg1, Itih3, Itpr1, Jak1, Jmjd1c, Jph3, Kcnq2, Kif5c, Kifc2, L1cam, Lamp2, Larp4b, Ldhb, Lingo1, Lmbrd1, Lmtk2, Adcy9, LOC100362049, Peg3, LOC100912086, Ilrun, Shfl, Kifbp, Rpl37a-ps12,
LOC679885, Kiaa0232, Zfp106, Cox6b1, Fam237a, Unc80, Lrp1, Lrrn2, Ly6h, Macf1, Maged1, Magee1, Mal, Map1a, Map1b, Mapk8ip3, Mapt, Mef2c, Meis2, Mfn2, Mink1, Mlf2, Mpped1, Mprip, Mtch1,
Mycbp2, Myh10, Myo5a, Myt1l, Naca, Nalcn, Napb, Ncdn, Ncoa1, Ncor2, Ndrg2, Ndufa1, Ndufb2, Ndufb9, Ndufs2, Ndufs5, Nedd4, Nefh, Negr1, Nell2, Ngef, Nisch, Nnat, Nptx1, Nptxr,
Nr3c2, Nrgn, Nrxn1, Nsmf, Ogdh, Olig1, P4hb, Pcdhga1, Pcp4, Pcsk1n, Pde10a, Pde2a, Penk, Pfkp, Phactr1, Phyhip, Pi4ka, Pip5k1c, Pitpnm1, Pitpnm2, Pkm, Plcb1, Plec, Plppr2, Ppme1,
Ppp1r1b, Ppp1r9b, Prickle2, Prkar1b, Prkce, Prkcg, Prpf8, Prrc2a, Ptms, Ptprn, Purg, Qars1, Rab11fip4, Rab6b, Rai1, Rap1gap, Rapgef2, Rapgef5, Rasd2, Reep5, Retreg2, Retsat, Bltp2, Cracdl, Fmnl2,
Meg3, Rnf10, Rnf208, Rpl17, Rpl18, Rpl19, Rpl22, Rpl23, Rpl26, Rpl27a, Rpl28, Rpl32, Rpl35, Rpl37, Rpl9, Rpn1, Rps10, Rps12, Rps15a, Rps17, Rps19, Rps20, Rps21, Rps28, Rps29,
Rps3, Rps6, Rps7, Rps8, Rtn1, Scg3, Scn1a, Scn2a, Scn4b, Sema6d, Septin4, Septin5, Serbp1, Sez6, Sfxn5, Shank3, Sipa1l1, Slc12a2, Slc12a5, Slc17a7, Slc20a1, Slc22a17, Slc24a2, Slc24a3, Slc25a3,
Slc27a1, Slc30a3, Snap91, Sncb, Snrnp200, Sorbs2, Sorl1, Spag9, Sparc, Spock2, Sptan1, Sptbn2, Srrm2, Stmn1, Strn4, Stx1b, Sulf2, Supt5h, Supt6h, Sv2a, Syn1, Synj1, Syp, Tacc1, Tcp1,
Tenm2, Tf, Tmem130, Tmem50b, Tmx4, Tnk2, Tnks2, Tppp, Tprg1l, Trak1, Trak2, Tril, Trim35, Trrap, Tsc2, Tsc22d1, Ttc3, Ttc7b, Ttyh1, Ttyh2, Tubb4a, Twsg1, Uba1, Uba52, Ube2o,
Uqcrc1, Vamp2, Vcp, Vps4a, Washc2c, Wdfy3, Wdr6, Wfs1, Wipf3, Wscd1, Zc3h7b, Zdhhc20, Zer1, Zmiz2

Down-regulated or lower (211):
Rpl3, Set, Bnip3, Hmgb1-ps33, Nap1l2, Tceal1, mt-Nd2, Lmo4, Serinc1, Vps29, Ubc, Spry2, Arf1, Prnp, Eif4a2, Tmsb10, Rnf14, Uqcrh, Snca, Morf4l2, Rpl24, Zwint, Spryd7, LOC257642, Glul,
Cdc50a, Tpt1, Elmod1, Ndfip1, Mobp, mt-Cytb, Capza2, Gpm6b, Ppp1cc, Rab6a, Atp5mc3, Atp5pb, Hmgb1, Cacybp, Fkbp3, Syt1, Rpl15, Got1, Tma7, Rpl5, Fabp7, Id2, Cst3, Slc25a5, Cdc42,
Ppp3ca, Snu13, Atp6ap2, LOC100912222, Rpl21, Nrn1, Rpl22l1, LOC503175, Tpi1, Pfn2, Tspyl1, Laptm4a, Glo1, Sv2b, mt-Co1, Myl12b, Sat1, Foxg1, Bin1, Mbp, Rhob, Dctn6, Ndfip2, Rpl13a, Fkbp1a,
Ywhaq, Ptp4a1, Chchd2, Eef1a1, Sncg, Rpl29, Dock4, Mtpn, Ccn3, Tspan13, Hpca, Cnrip1, Map1lc3b, Cycs, Pgam1, Rpl31, S100b, Ran, Dpysl2, Arpc5, Plppr4, Uchl1, Fgf13, Ppp1cb, Itm2b,
Selenok, Tsc22d2, Rplp0, Rpl27, Ppp1ca, Wasf1, Bsg, Rps14, Pgrmc1, Scoc, Eid1, Hnrnpa3, Skp1, Gstm7, Srp14, Olfm1, Tusc3, Rps2, Arpc2, Rab1a, Ppia, Uqcrc2, Prss35, Rtn4, Psat1,
H3f3b, Tmem59, Actg1, Mgst3, Chn1, Rac1, Rab2a, Akr1b1, Tuba4a, Rps18, Vapa, Sub1, Pfn1, Mrfap1, Bex2, Gapdh, Abhd3, Calm1, LOC100361467, Tra2b, Pdcd10, Sumo2, Pgk1, Gja1, Rplp1,
Tomm20, Scg5, Qdpr, Kpna1, Cyc1, Vsnl1, Ptges3, Rpl10, Tubb2a, Gpm6a, Clta, Calm2, Ctnnb1, Ywhaz, Arpc3, Rps4x, Sdcbp, Arl6ip5, mt-Nd1, Tmsb4x, Trappc2, Cnih2, Eef1a1l2, Mal2, Atp5mc1,
Rbbp4, Selenof, Eif5a, Nsg2, PMF31, Ywhae, Rhoa, Acyp2, Ap1ar, Rapgef4, St6galnac6, Plp1, Oaz1, Ggact, Glrx3, Dynll1, Snrpn, Mtmr6, Actb, Rpl23a, Ptn, Selenom, Ubb, Atf4, Stmn2,
Ptma, Morf4l1, Jund, Snap25, Gsta1, mt-Nd3, Rpl18a, Slc3a1, Gng10, Dynlrb1, Sypl1
